Organism: Homo sapiens
Source: Harmonizome dataset CMAP Signatures of Differentially Expressed Genes for Small Molecules
Set type: small molecule perturbation
Association: gene-small molecule associations by differential expression of gene following small molecule perturbation
Measurement: gene expression by microarray

Increased expression (98):
- ACSF2 (acyl-CoA synthetase family member 2)
- ADD3 (adducin 3)
- ADM (adrenomedullin)
- AHNAK2 (AHNAK nucleoprotein 2)
- ALDOC (aldolase, fructose-bisphosphate C)
- ARL4D (ARF like GTPase 4D)
- ARMCX2 (armadillo repeat containing X-linked 2)
- CCDC28A (coiled-coil domain containing 28A)
- CDKN2D (cyclin dependent kinase inhibitor 2D)
- CLGN (calmegin)
- CLMN (calmin)
- CORO1A (coronin 1A)
- CRISPLD2 (cysteine rich secretory protein LCCL domain containing 2)
- CSRP2 (cysteine and glycine rich protein 2)
- CTNS (cystinosin, lysosomal cystine transporter)
- CXADR (CXADR cell adhesion molecule)
- CXCR4 (C-X-C motif chemokine receptor 4)
- CYLD (CYLD lysine 63 deubiquitinase)
- DEGS1 (delta 4-desaturase, sphingolipid 1)
- DHRS2 (dehydrogenase/reductase 2)
- DLX2 (distal-less homeobox 2)
- DNAJB4 (DnaJ heat shock protein family (Hsp40) member B4)
- DNAJC12 (DnaJ heat shock protein family (Hsp40) member C12)
- DPYSL4 (dihydropyrimidinase like 4)
- EFNA3 (ephrin A3)
- EFNB3 (ephrin B3)
- ELOVL4 (ELOVL fatty acid elongase 4)
- EPOR (erythropoietin receptor)
- FSCN1 (fascin actin-bundling protein 1)
- FYN (FYN proto-oncogene, Src family tyrosine kinase)
- GEM (GTP binding protein overexpressed in skeletal muscle)
- GLRX (glutaredoxin)
- GLS (glutaminase)
- GRK5 (G protein-coupled receptor kinase 5)
- GSDMB (gasdermin B)
- GTF2B (general transcription factor IIB)
- HEY1 (hes related family bHLH transcription factor with YRPW motif 1)
- HSPA2 (heat shock protein family A (Hsp70) member 2)
- INPP5B (inositol polyphosphate-5-phosphatase B)
- KIAA0513 (KIAA0513)
- KIF5C (kinesin family member 5C)
- LARP6 (La ribonucleoprotein 6, translational regulator)
- LIMA1 (LIM domain and actin binding 1)
- LYST (lysosomal trafficking regulator)
- MAP1B (microtubule associated protein 1B)
- MAPRE2 (microtubule associated protein RP/EB family member 2)
- MCOLN1 (mucolipin TRP cation channel 1)
- MLF1 (myeloid leukemia factor 1)
- MMD (monocyte to macrophage differentiation associated)
- NEAT1 (nuclear paraspeckle assembly transcript 1)
- NME5 (NME/NM23 family member 5)
- NPL (N-acetylneuraminate pyruvate lyase)
- NXN (nucleoredoxin)
- NXPE3 (neurexophilin and PC-esterase domain family member 3)
- OASL (2'-5'-oligoadenylate synthetase like)
- OTULINL (OTU deubiquitinase with linear linkage specificity like)
- PADI3 (peptidyl arginine deiminase 3)
- PAIP2B (poly(A) binding protein interacting protein 2B)
- PBXIP1 (PBX homeobox interacting protein 1)
- PDE4DIP (phosphodiesterase 4D interacting protein)
- PIK3CD (phosphatidylinositol-4,5-bisphosphate 3-kinase catalytic subunit delta)
- PLAC1 (placenta associated 1)
- PPARD (peroxisome proliferator activated receptor delta)
- PRPH (peripherin)
- PTCH1 (patched 1)
- RAB40B (RAB40B, member RAS oncogene family)
- REEP1 (receptor accessory protein 1)
- RGL1 (ral guanine nucleotide dissociation stimulator like 1)
- RGS2 (regulator of G protein signaling 2)
- RPS6KA5 (ribosomal protein S6 kinase A5)
- RTN2 (reticulon 2)
- RUNDC3B (RUN domain containing 3B)
- SELENOP (selenoprotein P)
- SERPINB5 (serpin family B member 5)
- SERPINB9 (serpin family B member 9)
- SERPINI1 (serpin family I member 1)
- SFXN3 (sideroflexin 3)
- SH3GL3 (SH3 domain containing GRB2 like 3, endophilin A3)
- SLC26A2 (solute carrier family 26 member 2)
- STK17A (serine/threonine kinase 17a)
- STON1 (stonin 1)
- STX12 (syntaxin 12)
- STXBP1 (syntaxin binding protein 1)
- SWAP70 (switching B cell complex subunit SWAP70)
- TACC1 (transforming acidic coiled-coil containing protein 1)
- TBXA2R (thromboxane A2 receptor)
- TENT5C (terminal nucleotidyltransferase 5C)
- TMSB15A (thymosin beta 15A)
- TNFAIP8 (TNF alpha induced protein 8)
- TRIM2 (tripartite motif containing 2)
- TUFT1 (tuftelin 1)
- TXNIP (thioredoxin interacting protein)
- ULBP2 (UL16 binding protein 2)
- WDR19 (WD repeat domain 19)
- WIPI1 (WD repeat domain, phosphoinositide interacting 1)
- ZCCHC24 (zinc finger CCHC-type containing 24)
- ZDHHC11 (zDHHC palmitoyltransferase 11)
- ZNF204P (zinc finger protein 204, pseudogene)

Decreased expression (100):
RRS1 ZNF33B NABP2 RHOBTB1 ZBTB38 COIL SIDT1 FHOD1 BCAR3 MEPCE DNAJB14 EOGT SLTM CDK5RAP2 XBP1 TOE1 FAM30A NCOA6 PCNT P2RY6 INHBB MMACHC CCND1 MCRS1 TSKU
PUS1 ZZZ3 ARHGEF5 MYD88 RASGRP1 LY6G5C QRICH1 FOXC1 ZHX2 RBM23 SREK1 MSL1 DDX31 KIAA0753 CTCF UBTF VRK2 FAIM NUAK1 LTBR NRIP1 PPRC1 ADGRA3 BRINP3 FJX1
NR1H3 THAP4 IRS1 TRIB3 NACC2 PCBP1 CXCL12 EGR3 GTF2I SRSF8 ZIC1 NPY1R MYC KEAP1 GABPB1 KMT5B ADNP MED22 TLCD3A TRAF5 DRC8 TRPS1 AP5S1 DKK1 ZNF692
THEM6 WARS2 CBFA2T3 ASPSCR1 NFIC ESRP2 KCTD15 SRSF4 NSMAF STC2 POGK ACKR3 CTDSP1 YJU2 CTPS1 LMNB1 NR1D2 CUL1 TRMT11 C2CD5 UBXN8 PRNP MTR IRX5 TRIM8

Set: trichostatin A-6972
